Organism: Homo sapiens
Source: Enrichr library L1000 Kinase and GPCR Perturbations
Set type: genes differentially expressed after knockdown, knockout, mutation or overexpression of the named gene
Resource: https://clue.io/

Up-regulated or higher (300):
SFI1, HNRNPR, LPAL2, RRP8, ATP5MC1, PIGO, EIF3M, GINS4, ZNF516, UNC45A, ADCY9, SNRNP70, CCDC90B, KCMF1, OR7C2, ZNF324B, VGLL3, NFRKB, UFC1, CDO1, CNGB3, EIF4G1, KCNA4, THAP12, DEFA5,
NASP, GTPBP4, GLRA2, STXBP5L, NDUFA2, CMKLR1, RNASE4, ADIPOR2, SH3BP5, SMG6, SAXO6, ZIC4, NDUFB3, IQCK, RFX3, TNFRSF9, IFT122, CATSPERZ, MPPED1, CD40LG, PDE1C, PHLDB1, LOC100507619, RMND1, MLLT10,
GCM1, LDHC, ADAMTS13, SIRPG, BMP10, BCAS1, FBXO22, SPP1, NAA40, BARX2, ZBTB43, RPLP0, GSTA3, POLRMT, ZSWIM1, HMGN5, EIF2B3, CYLD, MCCC2, DIAPH1, TRPC2, SP140, PIGN, GSN-AS1, DIDO1,
LILRA4, KATNA1, INSIG1, SIGLEC7, PPP1R10, HNF4G, EXOSC4, ZNF266, ACTR1A, LNPEP, RABGGTA, KANK3, UBTF, FABP2, KIR2DL1, AMBN, ZNF518A, KCNG1, CEP43, TSPAN14, NAV3, CRTC1, ALX3, HBE1, LAX1,
SYNPO2L, TRPC3, SEC23A, SENP7, HOXC8, COPS4, FCN2, RGS7, SLCO1A2, SCRG1, CEBPZ, FKBP14, GSE1, GALNT8, LOC441601, ITFG1, TUBA8, TRGV5, SUPT5H, ZC3H7B, RAPGEF1, APLP2, CIRBP, CTLA4, BCORL1,
SLCO2A1, LYPLA2P1, KHDC4, RPS9, NRG2, ATG9A, DSG3, HLA-DOA, FGF7, IRF2BP1, SLC4A5, ZNF467, TOR1AIP1, INTS1, SNRNP40, BBS9, DSPP, ASMTL-AS1, EEF1A1, SPTBN5, LINC02249, EDA, B9D2, TMEM186, HHIPL2,
PCDH12, VAV3, SOCS7, PHYHIP, RS1, SCARB1, FTO, KRI1, HACL2, PEF1, C13ORF41, FKBP3, RPS15, EAPP, ADD1, TNRC6B, GTF3C3, CRYAB, SETDB1, B4GALT1, GRK5, SORBS2, NPPA, SNRPA1, CNNM2,
UBE2D4, KIR3DL3, HSPD1, DEFA6, RAB35, PPP3CC, NDUFS4, AGPAT3, DLEC1, CPNE3, SMAD2, MRNIP, GJD2, POLR3E, CASP5, DERL2, NRSN2, GDF5, LRP2BP, RPL23A, GRID2, GNL1, PRP4K, SNRPD1, MAPK8,
ERI2, DUS2, MSH3, BLOC1S1, IKZF4, CMKLR2, MTNR1B, NXPE4, FLT4, NTRK3, ZNF571, ASXL1, PEX11A, MPP2, HTR4, GAR1, EIF3L, SHBG, SASH1, RUSC2, RPS18, DBT, CASP9, TARS2, TRPV5,
ACVR2A, FGF23, PCSK6, ADRB2, APAF1, SLC1A2, MRPL42, DNAAF1, FLNB, UBE3B, H2BC12, MDK, RASA4, OTC, SMARCA5, CFAP298, MVK, MARCKS, KIR2DL2, SIRPB1, CANT1, SLC25A4, DAXX, SOCS1, DRD5,
HEY2, BIRC2, ZNF536, MAP4K1, FLJ11292, CYP19A1, ZNF44, ARHGAP4, ALX1, MOK, FBXL15, P2RX3, OR1F2P, LAGE3, SHLD2, MLX, EBF2, INTS3, MAGI1, TRAP1, DKC1, CHAT, FAM131A, ECSIT, AURKC,
KSR1, KCNJ5, CCPG1, WDR7, RGS11, LMTK1, CHST7, SPAG11B, TMEM87A, PEAK1, WDR73, TBC1D2B, ASCL3, AHNAK, VEZT, LILRB5, KLF12, CDK5RAP2, MAU2, KHDRBS2, SLC35A3, ARAP1, DAP3, DNAJC17, CHRNA10

Down-regulated or lower (300):
TTLL3, SNRPB2, PFKFB2, VPS33A, DONSON, FGF18, NRBP1, PLXNA2, DUSP3, SLC24A3, APC2, CCNT2, SUZ12, GPR25, TLR4, AMOT, STEAP1B, PDGFB, CRYBG2, USP21, NKG7, TONSL, PPWD1, LUC7L, TMEM50A,
PATJ, ADRA1D, CMA1, RRP15, GPRC5C, GPR45, CNTNAP3B, PLXNB3, SLURP1, FOXL1, OR7E19P, APOBEC2, IQCH, MYCBP2, BRINP2, SPPL2B, SUN1, RPS13, DRG2, SESN1, MYL6, SHANK2, TPI1, SPN, PCNA,
HOXD12, MKKS, FCN3, CC2D1A, ZNF112, HTR1A, MRPS2, WDR62, RPN1, BAG5, GNG10, GDAP2, MMD, ZNF281, RUSF1, LIMK1, GLI2, GRK2, UCP3, EHMT2, KCNJ14, BMP6, BAZ2A, DEFB126, RETREG1,
SARDH, HSP90AB1, PRPF40A, CLDN14, ADRM1, LRRC8E, KLHL23, FZR1, RPS10, GTF2H1, TRABD, PALS2, BICD2, TMEM184C, SURF2, KHSRP, RADX, FBXO9, ENAH, L3MBTL1, SLITRK2, HMGA1, TRIM27, GPR4, MAPK7,
POU2F3, SRRM1, NPDC1, PGK2, SLC29A2, LIPC, ACIN1, GTF2H4, TXNDC9, SQSTM1, LRRC20, PRRC2B, FLII, H3C3, ZNF639, GAPVD1, TREX2, PIK3R2, ARPC1A, PANX1, SOX18, KCNH1, ORMDL2, PCNX2, SPATA1,
ABCB8, ARPC4, TCEAL4, GHSR, MAP3K9, P2RX2, GIGYF2, KIAA0408, ZFR2, ESRRB, TRPV6, CLASP1, CHRD, UBASH3A, EFNA2, NOP14-AS1, POU3F3, ANKRD2, GATA3, DCAF13, RTEL1, ACE, CAND2, NUP205, KIF25-AS1,
LMTK2, PPP6R2, NTN1, GDF11, ETV4, KIAA1614, RSF1, KPNA3, TNP1, TCP11, CDKN2A-AS1, RBM15B, NKX6-1, FABP7, FCER1A, DSTNP2, GIPR, CYP2R1, CPSF1, CCDC86, ZNF43, EPM2A, SSBP3, FKBP1A, TPRA1,
PCDHA5, PAICS, PCDHGA11, DIS3, LY9, QTGAL, RUNX1T1, CLDN9, PLPBP, RBMXL2, PILRB, ERGIC3, WIZ, PCDHA2, ATP11A, CALR, GABRQ, FER1L4, SLC25A42, CDK3, CCDC93, UBE2M, SIAH1, DGKQ, LIPE,
SYN3, TMPRSS11E, OR7E24, STMN3, TCL6, DERA, ZNRD2, ZPR1P1, TSPOAP1, MTMR14, LCAT, AMDHD2, GABRB1, IDH1, SPATA2, AMACR, NPTXR, F2RL3, CCDC82, LPAR2, ADORA1, ATG14, LOC100131532, NDUFA10, C1QL1,
SYNGR4, LOC400084, PCDHGC3, DNM2, ZNF771, IL11, ANKLE2, SOX1, MORF4L1, SYT1, MELTF, DYRK2, CSNK1G1, FAM215A, HABP4, RAB14, TREH, ILK, PTPN21, UNC119B, KDM5C, ADAP1, KCNC2, NDUFAF5, OGG1,
PAX7, LIMD1, CACFD1, TSSK2, IFIH1, DNAJA3, ENOSF1, HCG4, STXBP2, ARSD, TRAPPC10, SHH, GFOD2, HS6ST1, CARD10, HMGA2, HMCES, ASB1, LMX1B, EEF1AKMT2, GMNN, GP1BA, RAB3D, BIK, RIMS3,
GATA2, CSRNP2, MPI, SLC1A7, GRIN2D, ALX4, BNIP1, IFRD2, TNR, PHF2, FGF8, SPAG11A, MMRN1, RNF6, UPK3A, ODF1, PAIP2B, GPR37L1, MRPS16, C10orf88, ZNF667, GID4, DUSP13B, IL37, EFCAB14

Gene set: GABRB3 knockdown 96h MCF7
